Set: Larotrectinib sulfate_HT-29
Species: Homo sapiens
Database: Harmonizome dataset Tahoe Therapeutics Tahoe 100M Perturbation Atlas
Description: Larotrectinib sulfate perturbation in HT-29 cell line (Tahoe Therapeutics)
Set type: drug perturbation
Association: gene-drug perturbation associations by differential expression of gene following drug perturbation
Measurement: gene expression by RNA-seq

Increased expression (100):
- LMO7 (LIM domain 7)
- EZR (ezrin)
- ITGB1 (integrin subunit beta 1)
- BCL2L1 (BCL2 like 1)
- ST3GAL1 (ST3 beta-galactoside alpha-2,3-sialyltransferase 1)
- STK24 (serine/threonine kinase 24)
- HSP90B1 (heat shock protein 90 beta family member 1)
- DST (dystonin)
- TXNRD1 (thioredoxin reductase 1)
- NECTIN2 (nectin cell adhesion molecule 2)
- GOLGA4 (golgin A4)
- ACTN4 (actinin alpha 4)
- MSN (moesin)
- FOXO1 (forkhead box O1)
- FAT1 (FAT atypical cadherin 1)
- AHNAK (AHNAK nucleoprotein)
- GOLGB1 (golgin B1)
- LATS2 (large tumor suppressor kinase 2)
- PICALM (phosphatidylinositol binding clathrin assembly protein)
- HSPA8 (heat shock protein family A (Hsp70) member 8)
- AKAP9 (A-kinase anchoring protein 9)
- PLK2 (polo like kinase 2)
- ARHGEF12 (Rho guanine nucleotide exchange factor 12)
- RHPN2 (rhophilin Rho GTPase binding protein 2)
- ZFP36 (ZFP36 zinc finger CCCH-type)
- HNRNPA2B1 (heterogeneous nuclear ribonucleoprotein A2/B1)
- WWC1 (WW and C2 domain containing 1)
- PLAUR (plasminogen activator, urokinase receptor)
- AKAP13 (A-kinase anchoring protein 13)
- ANXA11 (annexin A11)
- TNS4 (tensin 4)
- ARHGAP29 (Rho GTPase activating protein 29)
- SUCO (SUN domain containing ossification factor)
- NPM1 (nucleophosmin 1)
- MYH9 (myosin heavy chain 9)
- RTN4 (reticulon 4)
- HSPA5 (heat shock protein family A (Hsp70) member 5)
- SPTBN1 (spectrin beta, non-erythrocytic 1)
- LAMB3 (laminin subunit beta 3)
- TMC5 (transmembrane channel like 5)
- EIF3A (eukaryotic translation initiation factor 3 subunit A)
- AFDN (afadin, adherens junction formation factor)
- PDIA4 (protein disulfide isomerase family A member 4)
- SLC2A1 (solute carrier family 2 member 1)
- RB1CC1 (RB1 inducible coiled-coil 1)
- GCLC (glutamate-cysteine ligase catalytic subunit)
- CTTNBP2NL (CTTNBP2 N-terminal like)
- NCKAP1 (NCK associated protein 1)
- PARP4 (poly(ADP-ribose) polymerase family member 4)
- MYO6 (myosin VI)
- ASAP2 (ArfGAP with SH3 domain, ankyrin repeat and PH domain 2)
- MACF1 (microtubule actin crosslinking factor 1)
- HSP90AB1 (heat shock protein 90 alpha family class B member 1)
- PDIA6 (protein disulfide isomerase family A member 6)
- CYP3A5 (cytochrome P450 family 3 subfamily A member 5)
- EIF4G2 (eukaryotic translation initiation factor 4 gamma 2)
- UACA (uveal autoantigen with coiled-coil domains and ankyrin repeats)
- ITGA6 (integrin subunit alpha 6)
- RAPGEF5 (Rap guanine nucleotide exchange factor 5)
- VMP1 (vacuole membrane protein 1)
- FLNB (filamin B)
- GPRC5A (G protein-coupled receptor class C group 5 member A)
- HYOU1 (hypoxia up-regulated 1)
- C6orf132 (chromosome 6 open reading frame 132)
- TRIP12 (thyroid hormone receptor interactor 12)
- NEK7 (NIMA related kinase 7)
- CDC42BPA (CDC42 binding protein kinase alpha)
- EFR3A (EFR3 homolog A)
- FAM91A1 (family with sequence similarity 91 member A1)
- NIBAN2 (niban apoptosis regulator 2)
- PDZD8 (PDZ domain containing 8)
- NAMPT (nicotinamide phosphoribosyltransferase)
- CANX (calnexin)
- TAPBP (TAP binding protein)
- TAX1BP1 (Tax1 binding protein 1)
- KIAA0232 (KIAA0232)
- TPM3 (tropomyosin 3)
- ROCK2 (Rho associated coiled-coil containing protein kinase 2)
- B4GALT5 (beta-1,4-galactosyltransferase 5)
- UTRN (utrophin)
- WASL (WASP like actin nucleation promoting factor)
- SMURF1 (SMAD specific E3 ubiquitin protein ligase 1)
- TMF1 (TATA element modulatory factor 1)
- PTPN12 (protein tyrosine phosphatase non-receptor type 12)
- CLIC5 (CLIC family member 5)
- SEC63 (SEC63 protein translocation regulator)
- ITGB4 (integrin subunit beta 4)
- PITPNC1 (phosphatidylinositol transfer protein cytoplasmic 1)
- ITGA2 (integrin subunit alpha 2)
- BLTP1 (bridge-like lipid transfer protein family member 1)
- LPCAT2 (lysophosphatidylcholine acyltransferase 2)
- PHLPP2 (PH domain and leucine rich repeat protein phosphatase 2)
- CNBP (CCHC-type zinc finger nucleic acid binding protein)
- RRAS2 (RAS related 2)
- NSMCE2 (NSE2 SUMO ligase component of SMC5/6 complex)
- ATXN1 (ataxin 1)
- EIF4A2 (eukaryotic translation initiation factor 4A2)
- ADAM17 (ADAM metallopeptidase domain 17)
- SMAD3 (SMAD family member 3)
- ZFAND5 (zinc finger AN1-type containing 5)

Decreased expression (100):
- MYH14 (myosin heavy chain 14)
- GAPDH (glyceraldehyde-3-phosphate dehydrogenase)
- TPT1 (tumor protein, translationally-controlled 1)
- FTL (ferritin light chain)
- INTS6 (integrator complex subunit 6)
- ZSWIM6 (zinc finger SWIM-type containing 6)
- KRT20 (keratin 20)
- TMSB10 (thymosin beta 10)
- LYZ (lysozyme)
- RPLP1 (ribosomal protein lateral stalk subunit P1)
- PKM (pyruvate kinase M1/2)
- NDRG1 (N-myc downstream regulated 1)
- ATP1B1 (ATPase Na+/K+ transporting subunit beta 1)
- RPL23 (ribosomal protein L23)
- EGR1 (early growth response 1)
- PABPC1 (poly(A) binding protein cytoplasmic 1)
- PTMA (prothymosin alpha)
- POF1B (POF1B actin binding protein)
- TMEM65 (transmembrane protein 65)
- ADARB1 (adenosine deaminase RNA specific B1)
- FRY (FRY microtubule binding protein)
- ERN1 (endoplasmic reticulum to nucleus signaling 1)
- RPS24 (ribosomal protein S24)
- LAMA4 (laminin subunit alpha 4)
- RNF213 (ring finger protein 213)
- FTH1 (ferritin heavy chain 1)
- SLC45A4 (solute carrier family 45 member 4)
- RPLP2 (ribosomal protein lateral stalk subunit P2)
- SNTB1 (syntrophin beta 1)
- FOSB (FosB proto-oncogene, AP-1 transcription factor subunit)
- RPL27A (ribosomal protein L27a)
- GMDS (GDP-mannose 4,6-dehydratase)
- S100A10 (S100 calcium binding protein A10)
- ASNS (asparagine synthetase (glutamine-hydrolyzing))
- ZC3HAV1 (zinc finger CCCH-type containing, antiviral 1)
- PLOD2 (procollagen-lysine,2-oxoglutarate 5-dioxygenase 2)
- HMGCS1 (3-hydroxy-3-methylglutaryl-CoA synthase 1)
- HIVEP1 (HIVEP zinc finger 1)
- KRT8 (keratin 8)
- SLC7A1 (solute carrier family 7 member 1)
- EPB41L5 (erythrocyte membrane protein band 4.1 like 5)
- GCNT3 (glucosaminyl (N-acetyl) transferase 3, mucin type)
- JUN (Jun proto-oncogene, AP-1 transcription factor subunit)
- DIAPH2 (diaphanous related formin 2)
- RPS5 (ribosomal protein S5)
- RPS19 (ribosomal protein S19)
- SLC38A2 (solute carrier family 38 member 2)
- RPLP0 (ribosomal protein lateral stalk subunit P0)
- LOC112694756 (uncharaterized LOC112694756)
- FOXO3 (forkhead box O3)
- ABTB2 (ankyrin repeat and BTB domain containing 2)
- TNFRSF21 (TNF receptor superfamily member 21)
- MCL1 (MCL1 apoptosis regulator, BCL2 family member)
- MMP7 (matrix metallopeptidase 7)
- EIF1 (eukaryotic translation initiation factor 1)
- MUC5AC (mucin 5AC, oligomeric mucus/gel-forming)
- ARIH1 (ariadne RBR E3 ubiquitin protein ligase 1)
- GNAS (GNAS complex locus)
- RPS8 (ribosomal protein S8)
- RPS11 (ribosomal protein S11)
- RPS16 (ribosomal protein S16)
- RPL35A (ribosomal protein L35a)
- TMEM123 (transmembrane protein 123)
- RPL9 (ribosomal protein L9)
- AGAP1 (ArfGAP with GTPase domain, ankyrin repeat and PH domain 1)
- GNPDA1 (glucosamine-6-phosphate deaminase 1)
- EEF2 (eukaryotic translation elongation factor 2)
- HMGA1 (high mobility group AT-hook 1)
- RPS25 (ribosomal protein S25)
- RPL31 (ribosomal protein L31)
- DDIT3 (DNA damage inducible transcript 3)
- IFRD1 (interferon related developmental regulator 1)
- TLE4 (TLE family member 4, transcriptional corepressor)
- RPL19 (ribosomal protein L19)
- WNT2B (Wnt family member 2B)
- PRR5L (proline rich 5 like)
- RBCK1 (RANBP2-type and C3HC4-type zinc finger containing 1)
- SERTAD2 (SERTA domain containing 2)
- ACTG1 (actin gamma 1)
- GSN (gelsolin)
- RPL8 (ribosomal protein L8)
- VEGFA (vascular endothelial growth factor A)
- EIF2S2 (eukaryotic translation initiation factor 2 subunit beta)
- HMGB1 (high mobility group box 1)
- UBAP2 (ubiquitin associated protein 2)
- RPL28 (ribosomal protein L28)
- RPL12 (ribosomal protein L12)
- S100A6 (S100 calcium binding protein A6)
- POLR2A (RNA polymerase II subunit A)
- PIK3R3 (phosphoinositide-3-kinase regulatory subunit 3)
- IARS1 (isoleucyl-tRNA synthetase 1)
- RPS13 (ribosomal protein S13)
- SDCBP (syndecan binding protein)
- FBXO32 (F-box protein 32)
- BAIAP2L1 (BAR/IMD domain containing adaptor protein 2 like 1)
- WDR45B (WD repeat domain 45B)
- FBXO11 (F-box protein 11)
- HM13 (histocompatibility minor 13)
- RPL7A (ribosomal protein L7a)
- PPDPF (pancreatic progenitor cell differentiation and proliferation factor)
